Organism: Homo sapiens
Source: Enrichr library LINCS L1000 Chem Pert
Set type: genes differentially expressed after treatment with a drug or compound
Resource: https://clue.io/

Up-regulated or higher (46):
- GPM6B (glycoprotein M6B)
- GAP43 (growth associated protein 43)
- KRT23 (keratin 23)
- CREM (cAMP responsive element modulator)
- DDIT4 (DNA damage inducible transcript 4)
- STC2 (stanniocalcin 2)
- AHR (aryl hydrocarbon receptor)
- PLPPR4 (phospholipid phosphatase related 4)
- TUBB2B (tubulin beta 2B class IIb)
- XBP1 (X-box binding protein 1)
- LCN2 (lipocalin 2)
- CYP1B1 (cytochrome P450 family 1 subfamily B member 1)
- NPTX2 (neuronal pentraxin 2)
- SLC1A4 (solute carrier family 1 member 4)
- SST (somatostatin)
- ARL4C (ARF like GTPase 4C)
- MFAP3L (microfibril associated protein 3 like)
- TUBB2A (tubulin beta 2A class IIa)
- EEF1A2 (eukaryotic translation elongation factor 1 alpha 2)
- TRAK2 (trafficking kinesin protein 2)
- CA12 (carbonic anhydrase 12)
- MMP3 (matrix metallopeptidase 3)
- VAV3 (vav guanine nucleotide exchange factor 3)
- TBX2 (T-box transcription factor 2)
- TNC (tenascin C)
- DNAJC12 (DnaJ heat shock protein family (Hsp40) member C12)
- CADM1 (cell adhesion molecule 1)
- AZGP1 (alpha-2-glycoprotein 1, zinc-binding)
- MMD (monocyte to macrophage differentiation associated)
- PTN (pleiotrophin)
- STMN2 (stathmin 2)
- INSIG1 (insulin induced gene 1)
- DPP4 (dipeptidyl peptidase 4)
- CPE (carboxypeptidase E)
- HP (haptoglobin)
- MAL (mal, T cell differentiation protein (MAL blood group))
- SDC2 (syndecan 2)
- ASS1 (argininosuccinate synthase 1)
- KLHL9 (kelch like family member 9)
- PTGER3 (prostaglandin E receptor 3)
- PEA15 (proliferation and apoptosis adaptor protein 15)
- CSRP2 (cysteine and glycine rich protein 2)
- CHAC1 (ChaC glutathione specific gamma-glutamylcyclotransferase 1)
- IVNS1ABP (influenza virus NS1A binding protein)
- ATF3 (activating transcription factor 3)
- GDF15 (growth differentiation factor 15)

Down-regulated or lower (34):
ACD ADRB2 APOC1 C1QB CDC42 CELF2 CHIC2 E2F2 ELANE FABP4 FCGR1BP GATA6 GIMAP4 HOXA5 IGHM IGKV1-5 IGKV4-1 IGL IGLJ3 IGLL3P IGLV2-23 IMPA2 MT1E MT1F MT1G
MT1H MT1HL1 MT1X PCNA PEX11A PLAC8 POU2AF1 RETREG1 SMCO4

Set: LJP006 MDAMB231 3H-KIN001-043-3.33
